MITF KD H3A HUMAN GSE61966 RNASEQ DOWN
Homo sapiens, ChEA3 benchmark signatures

Content: genes that go down after a single transcription factor is knocked out, knocked down or overexpressed (GEO study)

Genes (78):
ASAH1, CTSD, CANX, GSTP1, GPR161, SYNE1, CTSL, HSP90B1, SERF2, COL4A1, CDKN1A, PLA1A, SEMA5A, CTSZ, CXCL1, P4HB, MLANA, PPIB, GNS, SLC24A5, MTRNR2L12, ITGA7, MYL6, NQO1, RPL34,
DDOST, CTSK, STOM, B2M, SLC16A6, IFITM3, GLMP, RPL27, MME, UCHL1, PDIA6, CCN1, CCND1, TRPM1, RPL37A, HSPA5, IGSF8, GBA1, APOLD1, QPCT, CD63, RPL12, MANF, FTL, CD68,
TYRP1, IER3, HYOU1, TXNRD1, SERPINF1, CALR, ATP6V1G1, PDIA4, HEXB, RNF213, RPS29, PYGL, CTSA, TXN, RPL31, PMEL, DUSP6, MYL12A, PROS1, WARS1, LGALS3BP, TMSB10, PDIA3, ECM1, IFI6,
HLA-A, THBS2, SERPINE2
